Organism: Mus musculus
Source: Enrichr library RNAseq Automatic GEO Signatures Mouse
Set type: genes differentially expressed between conditions of a GEO RNA-seq study

Up-regulated or higher (250):
Abca3, Abcd4, Abhd14b, Ablim1, Afap1l2, Agrn, AI464131, Aifm2, Akap8l, Aldh3b2, Amot, Hap1, Arhgap18, Arhgap39, Arhgef18, Arrdc1, Arvcf, Asl, Atf7ip, Bbx, Bcorl1, C1qtnf6, C2cd2, Calcoco1, Capn1,
Capn5, Cd209c, Cep131, Cgn, Chdh, Chrnb1, Clic5, Clic6, Col5a1, Coro2a, Coro7, Cpeb1, Cpne1, Cpt1a, Crebrf, Creld1, Cry2, Ctxn1, Cyfip2, Dcaf6, Dennd3, Dhcr7, Dmxl2, Dnase1l1, Dnase1l3,
Dop1b, Dpysl5, Dyrk1b, Ehmt2, Eif2ak2, Elovl6, Eml2, Entpd5, Epb41, Esyt1, Etfbkmt, Etv3, Fads1, Fads2, Fam161a, Fam234a, Faxdc2, Fbxl20, Flot2, Flt3, Fyco1, Gab2, Garnl3, Gata2, Gchfr,
Gipc2, Gldc, GM20388, GM20425, Gm20431, GM26602, Gm5884, Gpr146, Gprasp1, Grina, Gtpbp2, H1f0, H2-D1, H2-K1, H2-Q4, Heca, Hid1, Hmgcs1, Hnrnpl, Hsd17b8, Hspa4l, Idh1, Ifit1, Ifnlr1, Igtp,
Il17re, Iqgap2, Irgm2, Irx4, Itga2b, Itgb3, Itpkb, Jade2, Kif26a, Klhl24, Klhl26, Kmt5c, Kremen1, L3mbtl3, Large2, Lgals3bp, Lgals9, Lima1, Lpin1, Lrba, Lrp5, Lrrc8b, Lss, Man2a2, Manba,
Map3k9, Map4k2, Map7, Mapre3, Mknk2, Mov10, Mroh1, Mtrnr2l7, Mtss2, Mtus1, Mxd4, Mxra8, Mycbpap, Myo5c, Myo6, Nacad, Nbeal2, Niban1, Nipal3, Nos1, Notch3, Npnt, Nr6a1, Nup210, Nyap1,
Oas1a, Oasl2, Optn, Or2y7, Ovol2, Pak6, Pakap, Parm1, Parp14, Pbxip1, Pcyox1, Pdcd4, Peg10, Pkn1, Plcb3, Plcg2, Pls3, Pltp, Ppl, Ppm1h, Ppp1r9b, Ppp6r2, Prkcz, Prph, Prr5l,
Psd4, Pygb, Ralgps1, Rasal1, Rasl10a, Rassf2, Rb1, Rec8, Rhoq, Rigi, Rnf144b, Rnf157, Rnf181, Rnf208, Rprd1a, Rragd, Rsad2, Scd1, Scd2, Scrn1, Sema4d, Serpine2, Sft2d2, Sfxn3, Shtn1,
Siae, Slc16a9, Slc22a3, Slc25a12, Slc25a23, Slc2a3, Slc43a2, Slc44a2, Slc68a1, Slit1, Smarca2, Smtnl2, Snap91, Sox12, Add1, Srgap2, St6galnac6, Stat1, Stat2, Sun2, Susd4, Tacstd2, Tbc1d16, Tead2, Tet3,
Tfcp2l1, Thrb, Tjp3, Tlcd5, Tmem102, Tmem140, Tmem150c, Tor3a, Trim30a, Tubb2b, Tulp4, Txnip, Uevld, Usp18, Usp2, Vat1, Vmac, Vwa5a, Wipi1, Wnk2, Xaf1, Ypel2, Zfc3h1, Zfp516, Zmiz2

Down-regulated or lower (250):
2310057M21Rik, 2410004B18Rik, Aard, Abcf2, Abcg2, Abtb2, Acp3, Acta2, Actb, Actg1, Actn1, Adcyap1r1, Adgre5, Afg2a, Aimp2, Alyref, Apln, Arf2, Atp6v0a1, B4galt6, Bend3, Bhlhe40, Bok, Brix1, Casq1,
Cbfb, Ccar1, Ccdc86, Ccl2, Ccn1, Ccn2, Ccnd1, Cd40, Cdc25a, Cdx2, Cebpz, Cnn2, Cnot11, Csrp1, Cul1, Cx3cl1, D7Ertd443e, Dcaf13, Ddah1, Ddx18, Ddx20, Dkc1, Dnajc9, Dnmt3l, Dnttip2,
Duoxa2, Dusp4, Dusp5, Dusp6, Dynll1, Dyrk3, Ebna1bp2, Eda2r, Ehd3, Eif2b3, Eif3j2, Eif4a1, Eif4a3, Emp1, Enc1, Eng, Eomes, Epha2, Errfi1, F3, Fam107b, Fam222a, Fastkd3, Fblim1, Fen1,
Fhl2, Fosl1, Foxh1, Rgs16, Glul, Gm10182, Gm10288, Gm13237, Gm13835, Gm7336, Gnl3, Golt1b, Gpat3, Gpatch4, Gprc5a, Gpx1, Grwd1, Gsto1, Heatr3, Hk2, Hmgb1, Hmgn2, Hmgn2-ps, Hnrnpab, Hnrnpc,
Hs3st1, Hs3st3b1, Hunk, Ifngr1, Ifrd1, Il11, Il5ra, Il6ra, Inhba, Ino80c, Inpp1, Ippk, Irf1, Isy1, Kbtbd8, Klf2, Krr1, Lancl2, Larp7, Lif, Lox, Lrrc8c, Lsg1, Ltbr, Map3k14,
Mat2a, Meaf6, Mest, Mettl13, Mlst8, Mmp9, Mphosph10, Mrpl21, Mt1, Mt2, Mthfd1l, Myo5b, Nbn, Ncoa5, Nefl, Nfyc, Ngdn, Nifk, Nmd3, Noc4l, Nol11, Nol8, Nolc1, Nop2, Nop56,
Nop58, Oxct2b, Paip1, Pcna, Pdgfa, Per2, Phlda1, Pla2g7, Plaur, Plekha3, Plk2, Pnp, Polr1g, Polr2d, Ppa1, Ppan, Ppp1r10, Ppp4r1, Pspc1, Ptgs2, Pth1r, Ptpn12, Pum3, Pwp1, Pwp2,
Qtrt2, Ranbp1, Rbm14, Rbm3, Rbm45, Riok1, Rnaseh2b, Rnf149, Robo4, Rps2-ps6, Rps6-ps4, Rrp12, Rrp8, Rrp9, Rsl1d1, Rsl24d1, S1pr1, Sac3d1, Schip1, Sco2, Selenos, Selenow, Sema6a, Serpinb2, Serpinb9b,
Serpine1, Sf3a3, Sfn, Sfpq, Sgk1, Shroom1, Siah1b, Slc25a25, Slc25a33, Smad7, Socs1, Spry4, Srm, Srsf1, Srsf6, Tagln, Tes, Tgfb1i1, Tgm2, Thap12, Thbs1, Tmco4, Tnc, Tns3, Toe1,
Tom1, Lcp1, Tpm1, Tpm4, Tra2b, Trnt1, Tsku, Tsr1, Tubb3, Tubb6, Ubtf, Ubxn8, Utp18, Vegfa, Vgf, Wdr3, Wdr43, Wdr75, Wdr77, Zcchc10, Zfp326, Zfp703, Zic2, Znrd2, Zyx

Gene set: Tsc Stemness Conditions Lsd1 GSE78781 1
Study: GSE78781
